MAST2
Homo sapiens, Harmonizome dataset LINCS L1000 CMAP CRISPR Knockout Consensus Signatures

microtubule associated serine/threonine kinase 2.  (NCBI Entrez Gene Database, 23139)

Link: https://ncbi.nlm.nih.gov/gene/23139
Set type: gene perturbation
Association: gene-gene associations by differential expression of gene A following perturbation of gene B
Measurement: gene expression by L1000 assay

Increased expression (248):
CEMIP, DKK1, CCN2, LAMC2, XIC, INHBA, TIMP3, GNAS, NEBL, NFATC3, ACTA2, SIRT3, JAG1, GALNT3, TRIM29, FERMT1, CXCL8, TACSTD2, S100P, GPRC5A, PRKCA, IRS2, CYP1B1, PLAUR, SPOCK1,
ALCAM, CREB3L2, MXRA5, TGM2, FXYD5, BAMBI, TBX3, ITGB4, AOPEP, ALDH3B1, CDC42EP3, HACD1, AKT3, EMP1, ZDHHC6, SIK1, RFC5, SLC18A1, ABHD2, MMP12, LBH, LCN2, SPRY2, SLC5A6, PEG10,
QPCT, FAM171A1, COG7, GPNMB, CHPT1, LRP4, GEM, IKBKE, S100A11, ACTN1, CNTN1, LTBP2, MX1, RRAGD, INAVA, GARS1, COQ8A, LAMB3, RARRES1, OLFM4, UBAP2, FABP5, SULF1, ALOX5, PALLD,
IL2RG, WIF1, CXCL5, PLAU, BIK, LEF1, TP53I3, MSRB2, ELF3, DPEP1, COCH, MYB, SPOCK2, OGA, LMCD1, PAK1, MMP7, CAVIN3, ASAP2, DKK3, AUTS2, PLCB1, OPTN, CXCL1, PMEPA1,
RPS6KA2, HMBOX1, IGLL1, ESRP1, TESC, FN1, ECM1, CHP1, DACH1, CLIC5, DCLRE1C, SLC75A1, PHLDA1, TGFBI, GPX2, FAM111A, CHD7, MAGED1, RELB, AOC1, PRTN3, SEMA3C, SYNE3, MID1, ACP6,
TACC2, SMAD7, FXYD3, ZMYM2, CRYBG1, RNF128, MME, CD3D, ATF3, CHST11, ZBED2, ST3GAL5, KLK10, IGFBP6, UBE2L6, MAMLD1, LYST, AKAP12, WIPI1, HIVEP2, MXRA7, SH3YL1, ID3, ERCC5, COL6A3,
AEBP1, PEBP1, AZU1, CHAC1, PTGES, SORD, KBTBD11, BHLHE41, CLEC11A, SRPX, POU2AF1, SORBS2, SLIT1, PCNA, STK32B, MSMB, CDKN1A, LPXN, STK26, KLHL21, AKR1B1, TSPAN7, RCAN1, ALDH1A3, NPIPB3,
HMGA1, DIAPH2, RASA4, GALNT2, RASL11B, ZMAT3, MKNK2, PGGHG, TNFRSF10B, NCF2, TADA2A, CXCL13, TNFAIP3, PLCB4, CALB1, SMCO4, CTSB, YBX3, AKR1C2, DPYSL2, WNT5B, CTSG, ZKSCAN1, KCNN4, TGFA,
WSB2, EIF3F, NFE2L3, PTBP2, ID1, SLC1A5, SRC, FEZ1, TP63, SEMA5A, CYP24A1, MRPL23, ZFP36L2, DVL3, CRABP2, ARPP19, ASS1, ESD, DNAJB2, LIF, CDH17, KRT15, B4GALT6, RRAS, GSN,
CD9, CCNA2, ATF4, CAPN3, ACSL3, CRELD2, POPDC3, KLHL24, CTSD, GSTP1, TM7SF3, SMARCD2, ELK3, SLC7A1, SERTAD2, SVIL, LCK, SLC39A4, MOXD1, CCL20, RNF144A, FRMD4B, IDH2

Decreased expression (250):
DNAJA3, CA2, CLU, SCGB2A1, TFPI, RNASE1, PRKAR2B, SPARCL1, CPM, REEP1, SLC4A4, HOPX, GJA1, LRRC17, SAMSN1, EIF5A, CD36, SUB1, BCHE, CFH, NRGN, SLC3A1, F13A1, TIMM22, TMT1A,
HOXB2, DHDDS, LMO2, CCL8, SCGB1D2, GPR37, FGL2, CLEC2B, STXBP2, MAP3K7CL, RGS5, HOXB6, SSBP2, C3, KRT8, HABP2, NPY1R, BEX1, PDGFD, LY6E, CX3CR1, PDZK1, FGFR3, ADI1, CP,
PPP1R3C, TSPAN12, MAP7, APOA1, TMSB15A, MBOAT7, DYNLT1, PLOD2, GRB14, SLC39A8, KIF20A, FBXO11, SPINK2, HSD17B2, MT3, MT1M, SPRY1, CGA, FAM162A, CD40, DCLK1, FZD5, SOX17, CXCL14, KRAS,
TDO2, PCSK6, FTH1, ZSCAN31, SST, TBC1D9, IMPA2, SLC6A8, TMED5, ADAMDEC1, PPBP, PLA2G2A, LMNB1, PON2, AGT, EPHX1, CPE, MS4A6A, CRP, COL3A1, RTN1, GUCY1B1, CDKN2C, FCGBP, PON3,
EEF1A2, SDF4, LDOC1, MS4A12, NCALD, CCT5, AQP8, HNMT, PLXNA2, RPA3, EGLN3, MEIS1, CD14, CYB5A, RASGRP2, IGFBP1, FCER1A, EEF1E1, NR5A2, TSPAN13, ELOVL5, MAN2A1, CD164, PLAAT4, S100A4,
UGT2A3, UGT2B28, HHEX, FAM13A, ARNT2, PCK1, SUPV3L1, GCG, IDO1, MS4A4A, NUDT9, KRT10, TAF9, GBA1LP, MRPL13, DIRAS2, DPP4, SPC25, SELENOT, NDFIP1, MPZL2, TGFB1, CXCL9, SYNGR3, ABCC4,
ANPEP, ALPL, AMBP, APOB, CILP, CNR1, HMGN3, RPS4Y1, QKI, ASRGL1, LST1, ENPEP, RPS6KA5, PAX6, MAN1A2, PSRC1, ETFDH, GRIA2, SERPIND1, MB, CASP8, ATP6V1A, CYP26B1, MECOM, CALML5,
LRIG1, DMD, TTC1, MPC1, AK4, PDPK1, CAPZA2, GSTM3, SCRG1, FBXO5, PBK, GUCA2B, CPB1, BST2, IQGAP2, LAPTM4B, CRYZ, PTGER3, GTF2A2, TMEM126B, VSIG4, HOXD1, ACVR1B, ENPP1, OVGP1,
ST3GAL1, NOVA1, NMU, CGRRF1, E2F2, MGAT4A, H1-2, MCUB, NNMT, AMD1, TTYH1, FOLR2, EZR, SELENOW, SNX10, E2F8, ABHD3, RERE, AMIGO2, PSIP1, CA4, ADAM28, HOXB5, NDUFA6, CCL19,
TMX1, MOCS2, ZCCHC10, ITGB3BP, EDN3, UBE2D3, KLHDC3, SNX3, LYZ, CLCA4, VLDLR, DEPDC1, UBIAD1, SNRNP25, SGK1, SECTM1, PSMD6, HPRT1, CRIP2, ANOS1, MDFIC, IL18RAP, ECI1, SELENOP, TDP2
